Mephenytoin
Homo sapiens, Enrichr library LINCS L1000 Chem Pert Consensus Sigs

Set type: genes differentially expressed after treatment with a drug or compound
Resource: https://maayanlab.cloud/sigcom-lincs/#/Download

Up-regulated or higher (246):
ADD3, ADIRF, AGT, ALDH3A2, AMOTL2, ANXA3, AQP3, AREG, ARHGAP26, ARHGEF3, ARID5B, AZGP1, BEX1, BEX3, BIK, BST2, CADM1, CASP2, CD200, CDH2, CDKN2C, CEACAM1, CEACAM5, CEACAM6, CETN2,
CHGB, CHODL, CKM, CKS2, CLIC5, CLU, COL4A3, COX5A, CREG1, CRIP1, CRIP2, CRNN, CRYAB, CUEDC1, CX3CL1, CXADR, CXCL1, CXCL2, CXCL3, CXCL6, CYC1, CYP4B1, CYP51A1, DACH1, DDX21,
DEFB1, DKK1, DLK1, DNAJA3, DOK5, EDN1, EDNRB, EEF1A2, EIF4G1, EIF5, EIF5A, EIF5B, ENPP2, EPB41L1, EPHA2, EPHX1, ERGIC2, ESRRG, FAM171A1, FGF13, FGL2, FLRT3, FMO2, FOLR1, FZD1,
FZD7, GADD45A, GINS2, GNE, GPC3, GPX3, GTF2I, GUCY1A1, HACD1, HACD2, HACD3, HAS2, HELLS, HLA-C, HMBOX1, HMGN3, HNRNPA3, HOMER2, HPGD, ID4, IDH2, IFI44L, IFI6, IFIT1, IGFBP5,
INSR, JADE1, JCHAIN, KAZN, KCNK3, KLF5, KLF7, KLHL21, LAMP3, LCN2, LDLR, LGALS3BP, LMO4, LPL, LRRFIP1, LTF, MAGT1, MAL, MATN2, MEIS2, MRPL12, MSLN, MSMO1, MTF2, MYBPC1,
MYL1, MYOT, NAA15, NCK1, NDUFA6, NDUFB8, NEBL, NFIB, NID1, NPR3, NPY1R, NREP, OAS3, OLFM4, ORC1, P4HTM, PADI2, PALMD, PAPSS2, PARM1, PBLD, PCCB, PDGFC, PDPK1, PDZD2,
PDZK1IP1, PEG10, PGAM1, PGBD5, PHACTR2, PHLDA1, PITX1, PLAGL1, PLCB4, PODXL, POLE2, POLE3, PPARG, PPL, PPP1R9A, PPP2R2B, PRKCQ, PROM1, PRPF4, PSMB8, PSMG1, PTCH1, PTK2, PTP4A3, PTX3,
PUF60, RAB14, RAB21, RAI2, RASSF4, REEP1, RELN, RFC2, RFWD3, RND3, RNF125, RRAGD, RRS1, RTN2, SCML1, SELENOP, SEPHS1, SERPINA1, SHCBP1, SLC27A2, SLC5A6, SLC6A14, SLN, SLPI, SMAD1,
SMAD6, SOBP, SOX9, SRSF1, SSR3, ST6GAL1, SUCLG2, SYT1, TACSTD2, TATDN2, TCIM, TCN1, TESC, TFF1, TFRC, TGFBR3, THEM6, THOC2, TIAM1, TIMP3, TM4SF1, TMPRSS11D, TNC, TNFRSF21, TNFSF13,
TNIK, TNNC1, TNNI1, TPPP3, TRMT2B, TSPAN4, TSPAN8, TWIST1, TXNL4A, UBE2J1, UCP2, UGCG, USP13, VCL, WWC1, WWTR1, YAP1, ZBTB38, ZFP36L1, ZNF652, ZNF91

Down-regulated or lower (245):
ABCG2, ABHD6, ACKR1, ACTA2, ACTG2, ADGRG6, AEBP1, AHCYL1, AIM2, AKR1B10, ALDH1A1, AMIGO2, AP3S1, APOD, AQP9, ARG1, ASNS, ASPN, ATG14, ATG2A, ATP9A, BAALC, BACH1, BAG2, BAG3,
BCHE, BID, BRINP3, C1QTNF3, C1S, C2CD5, CASP10, CASP4, CCNB1, CD55, CD99, CDKN1A, CDKN2A, CEBPB, CHAC1, CHIC2, CLEC2B, CNN1, COL11A1, COL16A1, COL1A1, COL1A2, COL5A1, COL5A2, COL6A3,
COMP, COXFA4L2, CPS1, CRKL, CRYBG1, CSRNP2, CST6, CTH, CTSK, CTSZ, CYP1B1, CYP2E1, DDIT3, DEGS1, DENND1B, DERA, DIPK1A, DLX5, DNAJB2, DRAM1, DSC1, DSE, ECM1, EDEM1, EFEMP1,
EFNA1, EGLN2, ENPP1, EPHB4, EPYC, ERBB3, FAM169A, FAM234B, FAP, FBLN1, FBN2, FEZ1, FLOT1, FMO5, FN1, FTH1, GABARAPL1, GBP2, GLA, GNA11, GNLY, GNPTAB, GPATCH8, GPNMB, GPR137B,
GSDME, GZMA, GZMK, HBB, HLA-DQA1, HMOX1, HOXB2, HSD11B1, HSPA2, HTATIP2, HYOU1, IFRD2, IGF2BP3, IGF2R, IGFBP1, IMPA2, INHBA, INPP5F, IPO13, IRS2, ITGA5, ITGB5, ITM2C, ITSN2, KDM5B,
KLRK1, KRT18, KRT34, KYNU, LAMA3, LMO3, LPIN2, LRP10, LRRC15, LXN, MAGEA1, MAGEA12, MAGEA3, MAGEA6, MAOA, MAP1LC3B, MBOAT7, MFAP2, MGP, MLLT11, MOXD1, MUC4, MYH11, NAV3, NDRG1,
NELL2, NF1, NFIL3, NIT2, NLGN4X, NOSIP, NR1H2, NRXN2, NVL, NYNRIN, OLIG2, OPN3, OS9, OSR2, P2RX4, PAGE4, PALLD, PDE4D, PDGFRL, PHACTR1, PIAS3, PKP1, PLPP1, PNKP, POPDC3,
PPP3CA, PRAME, PRKCH, PROCR, PSD3, PTGIS, RAB13, RAI14, REEP5, RGCC, RGS10, RGS2, RHOB, RHOH, RRAGA, S100A11, S100A8, SCUBE2, SEL1L3, SERPINE2, SERPINF1, SFRP4, SIDT1, SLAMF7, SLC25A1,
SLC30A1, SLC38A1, SLC38A2, SLC39A8, SLC7A11, SMAGP, SMC6, SMPDL3A, SNX10, SNX13, SPINK1, SPON2, SPP1, SPRED2, SQSTM1, SRGAP2, SRPX, SSX1, STEAP1, STX4, TAOK3, TCHH, TGIF1, THBS2, TIPARP,
TKTL1, TLK2, TM2D1, TM4SF4, TMEM131, TNFRSF1A, TP53BP2, TRIB3, TSEN34, TULP4, TXNDC9, UGDH, VAMP5, VWF, WASF1, XYLT1, YBX3, YPEL5, ZFYVE16, ZNF638
